Gene list: Digitoxin_HS-578T
Species: Homo sapiens
Database: Harmonizome dataset Tahoe Therapeutics Tahoe 100M Perturbation Atlas
Description: Digitoxin perturbation in HS-578T cell line (Tahoe Therapeutics)
Set type: drug perturbation
Association: gene-drug perturbation associations by differential expression of gene following drug perturbation
Measurement: gene expression by RNA-seq

Increased expression (100):
CXCL8, SERPINE1, COL6A3, ENO1, STC1, MT2A, TM4SF1, GBE1, NDRG1, CD44, SPARC, VEGFA, CALU, ATP13A3, UBC, HSP90AB1, INHBA, TOP2A, GOLGA4, CDH13, TMSB10, NAV2, HYCC1, ITGA2, SLC5A3,
HNRNPA2B1, FNDC3B, DOCK5, MRPS6, VIM, SMAD3, PTMA, SPAG9, PTK2, LDHA, JUN, BNIP3L, EGFR, LOXL2, COG5, CEMIP, RERE, ARL6IP1, ALCAM, DLG1, SMC4, TRIO, HSP90AA1, ANLN, F3,
PABPC1, CKAP5, ADAMTS6, EIF1, SEC61A1, AHNAK, PRRC2C, CENPF, FNIP1, EIF4A1, HMGA2, APP, P4HA1, EEF2, P4HB, FBN1, SLC38A2, TPX2, RPS27A, LMAN1, CENPE, IER3, G3BP1, TMEM158, TFPI,
MKI67, UAP1, ASAP1, RAD21, ITGB1, ARRDC3, ZCCHC7, LIMS1, ANTXR2, NGLY1, HNRNPR, CALM2, PKM, CTNNA1, ACTN4, FLOT1, HIVEP2, CALR, UBA6, GIGYF2, HSP90B1, SEC31A, OGA, PTPRG, NPM1

Decreased expression (100):
- HSPA5 (heat shock protein family A (Hsp70) member 5)
- FN1 (fibronectin 1)
- IGFBP3 (insulin like growth factor binding protein 3)
- RIGI (RNA sensor RIG-I)
- VCL (vinculin)
- GLIS3 (GLIS family zinc finger 3)
- NKAIN3 (sodium/potassium transporting ATPase interacting 3)
- NAMPT (nicotinamide phosphoribosyltransferase)
- PSD3 (pleckstrin and Sec7 domain containing 3)
- TRPS1 (transcriptional repressor GATA binding 1)
- NALF1 (NALCN channel auxiliary factor 1)
- PALLD (palladin, cytoskeletal associated protein)
- PARP14 (poly(ADP-ribose) polymerase family member 14)
- LTBP1 (latent transforming growth factor beta binding protein 1)
- VCAN (versican)
- CALD1 (caldesmon 1)
- STAT1 (signal transducer and activator of transcription 1)
- IL6ST (interleukin 6 cytokine family signal transducer)
- PDE3A (phosphodiesterase 3A)
- NREP (neuronal regeneration related protein)
- NFKBIZ (NFKB inhibitor zeta)
- DCBLD2 (discoidin, CUB and LCCL domain containing 2)
- SAMD9 (sterile alpha motif domain containing 9)
- NFKB1 (nuclear factor kappa B subunit 1)
- EGR1 (early growth response 1)
- PAPPA (pappalysin 1)
- JAG1 (jagged canonical Notch ligand 1)
- SVIL (supervillin)
- POSTN (periostin)
- CADM1 (cell adhesion molecule 1)
- GLIPR1 (GLI pathogenesis related 1)
- ICAM1 (intercellular adhesion molecule 1)
- ITGA5 (integrin subunit alpha 5)
- ZC3HAV1 (zinc finger CCCH-type containing, antiviral 1)
- ANKH (ANKH inorganic pyrophosphate transport regulator)
- SP100 (SP100 nuclear body protein)
- PDLIM5 (PDZ and LIM domain 5)
- EBF1 (EBF transcription factor 1)
- JAZF1 (JAZF zinc finger 1)
- FOSB (FosB proto-oncogene, AP-1 transcription factor subunit)
- PLCB1 (phospholipase C beta 1)
- MAML2 (mastermind like transcriptional coactivator 2)
- CAPZB (capping actin protein of muscle Z-line subunit beta)
- IMMP2L (inner mitochondrial membrane peptidase subunit 2)
- MACROD2 (mono-ADP ribosylhydrolase 2)
- KLF12 (KLF transcription factor 12)
- EPHB1 (EPH receptor B1)
- KLF7 (KLF transcription factor 7)
- ITPR1 (inositol 1,4,5-trisphosphate receptor type 1)
- IFIT3 (interferon induced protein with tetratricopeptide repeats 3)
- SLC39A14 (solute carrier family 39 member 14)
- IGSF1 (immunoglobulin superfamily member 1)
- MAP1B (microtubule associated protein 1B)
- PRSS23 (serine protease 23)
- ZFPM2 (zinc finger protein, FOG family member 2)
- ZNF804A (zinc finger protein 804A)
- HIP1 (huntingtin interacting protein 1)
- CFB (complement factor B)
- IFIT2 (interferon induced protein with tetratricopeptide repeats 2)
- SLC22A23 (solute carrier family 22 member 23)
- ADAM19 (ADAM metallopeptidase domain 19)
- CNTN5 (contactin 5)
- FRMD5 (FERM domain containing 5)
- GBP2 (guanylate binding protein 2)
- IFIH1 (interferon induced with helicase C domain 1)
- INSIG1 (insulin induced gene 1)
- BBS9 (Bardet-Biedl syndrome 9)
- LIPG (lipase G, endothelial type)
- SUMF1 (sulfatase modifying factor 1)
- RAD51B (RAD51 paralog B)
- GBP1 (guanylate binding protein 1)
- CCL5 (C-C motif chemokine ligand 5)
- YWHAZ (tyrosine 3-monooxygenase/tryptophan 5-monooxygenase activation protein zeta)
- GPC6 (glypican 6)
- BNC2 (basonuclin zinc finger protein 2)
- TIMP3 (TIMP metallopeptidase inhibitor 3)
- NAALADL2 (N-acetylated alpha-linked acidic dipeptidase like 2)
- WWOX (WW domain containing oxidoreductase)
- SPIDR (scaffold protein involved in DNA repair)
- ZNFX1 (zinc finger NFX1-type containing 1)
- ADAMTS16 (ADAM metallopeptidase with thrombospondin type 1 motif 16)
- PCDH7 (protocadherin 7)
- RORA (RAR related orphan receptor A)
- VEGFC (vascular endothelial growth factor C)
- SULF1 (sulfatase 1)
- KIAA1217 (KIAA1217)
- TRA2A (transformer 2 alpha homolog)
- KMT2E (lysine methyltransferase 2E (inactive))
- PLSCR1 (phospholipid scramblase 1)
- LIMA1 (LIM domain and actin binding 1)
- IFI16 (interferon gamma inducible protein 16)
- FBXL7 (F-box and leucine rich repeat protein 7)
- PTX3 (pentraxin 3)
- MAGI2 (membrane associated guanylate kinase, WW and PDZ domain containing 2)
- CAMK1D (calcium/calmodulin dependent protein kinase ID)
- IFI6 (interferon alpha inducible protein 6)
- MLF1 (myeloid leukemia factor 1)
- SLC7A2 (solute carrier family 7 member 2)
- KALRN (kalirin RhoGEF kinase)
- NHS (NHS actin remodeling regulator)
